Organism: Mus musculus
Source: Enrichr library RNAseq Automatic GEO Signatures Mouse
Set type: genes differentially expressed between conditions of a GEO RNA-seq study

Up-regulated or higher (250):
2310022B05Rik, Ace, Acox1, Adamts14, Adamts7, Adamtsl3, Adcy5, Adcy7, Adprh, Ahnak2, Aldh2, Aldh3a1, Amotl2, Angptl2, Angptl7, Apcdd1, Arhgap22, Arhgap31, Arhgdia, Arl16, Arl2bp, Arrb1, Asap1, Bkgd, Bmp2,
Camk1, Camk2d, Capg, Cast, Cavin2, Cd24a, Cd63, Cdh23, Cdr2l, Cebpa, Cfl2, Chst1, Chst2, Chsy1, Ckap4, Ckb, Clcf1, Clu, Cmtm3, Col16a1, Col4a5, Col5a1, Col6a1, Col6a2, Colgalt1,
Coro2b, Cplx2, Crtap, Cryab, Dab2, Dennd5a, Dennd5b, Dnm1, Dpy19l1, Dusp6, Ece1, Ecm1, Efr3b, Eri3, Etv1, Ext1, Fat4, Fhod1, Flt1, Fmnl3, Fth1, Fxyd5, Fyn, Gas7, Gdf11,
Gdpd2, Gfra1, Git2, Glg1, Gli3, Gprc5b, Gstp1, Hdac5, Hhip, Hipk3, Hmga1, Hmga1b, Hmox1, Hspa1b, Hspb6, Dap, Igf2r, Il17rc, Il6ra, Impact, Inf2, Irx1, Jun, Kank2, Kcnn4,
Kif26b, Kitl, Klf2, Lats2, Lbh, Lgals1, Lgr6, LHFP, Lmna, Loxl3, Lrig1, Lrp1, Ltbp1, Marcks, Masp1, Matn2, Mdc1, Mex3b, Mfge8, Mgp, Mmd, Mmp10, Mmp19, Mmp3, Mgat2,
Mprip, Mpv17, Mras, Msn, Mtss2, Mxd4, Myo10, Myo9a, Ncam1, Ncs1, Ndp, Nin, Notch1, Npc1, Nptx1, Nptxr, Nrbp1, Nsmaf, Nt5e, Oaf, Olfm1, Osbpl11, Osr1, Ostm1, Papln,
Pcdh9, Pcdhgc3, Pcolce, Pdgfrb, Pip4k2b, Plcg1, Plekho2, Pls3, Ccn3, Pou3f2, Pou6f1, Ppm1f, Ppp1r18, Ppp1r9b, Prkca, Pkd1, Prr11, Ptpn14, Qki, Rab31, Rab7, Rassf8, Rbfox2, Rbpj, Reck,
Reep3, Rgl1, Rgs2, Rnf130, Rrm2, Rtn1, Rtn4, Rusc2, S100a4, Sbf1, Scara3, Scara5, Sdc3, Sdc4, Sec23a, Sema5a, Septin5, Serpine2, Sesn3, Sgcb, Spp1, Sh3kbp1, Sh3pxd2a, Slc12a4, Slc20a1,
Slc29a1, Slc30a4, Slc4a4, Slc5a3, Slc6a2, Slc6a6, Xdh, Sord, Sox4, Spag9, Sparc, Spring1, St3gal2, St3gal4, St6galnac4, Stc1, Sulf2, Sumf2, Syde1, Tfap2a, Timp2, Tinagl1, Tln1, Tln2, Tm4sf1, Tmem132a,
Tmem44, Tmx4, Tnfaip2, Tnrc6a, Tnxb, Trabd2b, Trf, Trp53inp2, Tspan15, Ttyh2, Tulp4, Txndc12, Unc5b, Vash2, Vasn, Vat1, Vim, Vldlr, Vps8, Ypel5, Ywhag, Zcchc24, Zeb1, Zeb2

Down-regulated or lower (250):
6430548M08Rik, Ablim1, Acox2, Actn4, Adgrg1, Afdn, Agbl5, Ajuba, Als2cl, Ammecr1, Ano1, Anxa3, Anxa4, Arfip2, Arhgap44, Arhgef3, Arhgef5, Atp10a, Atp6v1c2, B3gnt3, B4galt3, Baiap2, Bcr, Bex3, Bhlhe40,
Bpifb4, Btn1a1, C3, Card10, Carmil1, Cav1, Ccdc120, Ccdc88c, Ccl20, Ccn1, Ccnd3, Cd276, Cdc42bpg, Cdk19, Cdk6, Cdkl2, Cep170b, Cgn, Cgnl1, Chmp4c, Chrnb1, Cldn12, Cmtm4, Cnksr1, Crim1,
Csf3, Ctnnal1, Ctps1, Cxadr, Cxcl1, Cyb561, Cystm1, Ddb2, Dll1, Dtnb, Dvl1, Ect2, Ehd4, Eif3c, Eif6, Elovl7, Endod1, Epb41l5, Epcam, Epha1, Eps8l2, Erfe, Esrp2, Etl4, Ezr,
F11r, F2rl1, Faah, Fam167a, Fam185a, Fgd3, Fgfbp1, Fhdc1, Fzd6, Gale, Galnt3, Gm2a, Gpd1l, Gpt2, Gramd1c, Gsn, H2-K1, H2ax, Hacd2, Hip1r, Hook1, Hook2, Hsp90ab1, Hspd1, Ifi30,
Il13ra1, Iqgap3, Isg20, Itga3, Itga6, Itgb4, Itm2b, Jup, Kctd3, Mpp1, Kif21a, Klk10, Kremen1, Krt18, Krt7, Krt80, Lasp1, Lcn2, Ldhb, Lhfpl2, Lif, Llgl2, Lmtk2, Lratd2, Lrba,
Lrrc8c, Ly6a, Ly6e, Lypd3, Macc1, Madd, Mafk, Map1b, Map7, Morc4, Msln, Mybbp1a, Myo1d, Ndrg1, Nfkb2, Nfkbie, Nherf1, Nhsl3, Niban2, Nipal2, Npnt, Npr3, Nrk, Nub1, Numa1,
Odc1, Optn, Osbp, Osgin1, Padi2, Patj, Pcyt1b, Pde7a, Perp, Phactr4, Phf10, Phf8, Phlda2, Pick1, Pkp1, Pkp2, Pkp3, Plek2, Plekha7, Plekhg3, Plk2, Pls1, Plxnb1, Pnpla2, Pom121,
Ppif, Ppl, Pptc7, Prdx6, Proser2, Prrg2, Prrg4, Rassf6, Rassf7, Rbm47, Rdh11, Relb, Rhbdf2, Rnf19b, Rnf39, Rpia, Rps6ka1, Sack1a, Sack1h, Scin, Scyl2, Sema3c, Sema3e, Sema4d, Serinc2,
Sft2d2, Sh3d19, Shpk, Shroom2, Shtn1, Sik1, Slc16a2, Slc25a13, Slc25a48, Slc38a1, Specc1, Spint2, Spire2, Spry1, Src, Ssx2ip, Strbp, Stxbp2, Stxbp5, Syngr2, Syt13, Tapbp, Tbc1d2, Tead1, Thbs1,
Thsd4, Tigit, Tjp2, Tmbim6, Tmem176a, Tmem176b, Tmem238, Tmem86a, Tnfaip3, Tor2a, Tprn, Tpst2, Traf1, Trpv4, Tspan13, Ttc39a, Ubxn2a, Vamp8, Vcl, Vdr, Wfdc2, Wnt7b, Rad51, Zdhhc23, Zfp385a

Set: Mir-200C Induction Met-1 Carcionma GSE151320 1
Study: GSE151320
